# BA-53-FM66_0.1uM

Organism: Homo sapiens
Source: Harmonizome dataset NIBR DRUG-seq U2OS MoA Box Gene Expression Profiles
Set type: drug perturbation
Association: gene-drug perturbation associations by differential expression of gene following drug perturbation
Measurement: gene expression by RNA-seq

Dose=0.1uM, N-({(3s,4s)-4-[(Benzylsulfonyl)amino]pyrrolidin-3-Yl}methyl)-4-Methoxy-3-(3-Methoxypropoxy)-N-(Propan-2-Yl)benzamide, REN inhibitor targeting REN (Novartis, 59272004)

Increased expression (5):
- TAGLN (transgelin)
- RHOG (ras homolog family member G)
- PPDPF (pancreatic progenitor cell differentiation and proliferation factor)
- PGP (phosphoglycolate phosphatase)
- COPZ1 (coat protein complex I subunit zeta 1)

Decreased expression (5):
- DHRS2 (dehydrogenase/reductase 2)
- ARL2BP (ARF like GTPase 2 binding protein)
- FAM177A1 (family with sequence similarity 177 member A1)
- APEX1 (apurinic/apyrimidinic endodeoxyribonuclease 1)
- NME1-NME2 (NME1-NME2 readthrough)

Link: https://pubchem.ncbi.nlm.nih.gov/compound/59272004
